Organism: Homo sapiens
Source: Harmonizome dataset LINCS L1000 CMAP Signatures of Differentially Expressed Genes for Small Molecules
Set type: small molecule perturbation
Association: gene-small molecule associations by differential expression of gene following small molecule perturbation
Measurement: gene expression by L1000 assay

Increased expression (66):
- C1S (complement C1s)
- ME1 (malic enzyme 1)
- PMAIP1 (phorbol-12-myristate-13-acetate-induced protein 1)
- HMOX1 (heme oxygenase 1)
- CHAC1 (ChaC glutathione specific gamma-glutamylcyclotransferase 1)
- ASNS (asparagine synthetase (glutamine-hydrolyzing))
- SERPINA3 (serpin family A member 3)
- SLC3A2 (solute carrier family 3 member 2)
- ABLIM1 (actin binding LIM protein 1)
- CYP1A1 (cytochrome P450 family 1 subfamily A member 1)
- GABARAPL1 (GABA type A receptor associated protein like 1)
- SCD (stearoyl-CoA desaturase)
- UPK1B (uroplakin 1B)
- ENPP1 (ectonucleotide pyrophosphatase/phosphodiesterase 1)
- SLC2A10 (solute carrier family 2 member 10)
- CBR3 (carbonyl reductase 3)
- PIR (pirin)
- HSPA6 (heat shock protein family A (Hsp70) member 6)
- NUPR1 (nuclear protein 1, transcriptional regulator)
- MYC (MYC proto-oncogene, bHLH transcription factor)
- TXNRD1 (thioredoxin reductase 1)
- GCLC (glutamate-cysteine ligase catalytic subunit)
- GLIPR1 (GLI pathogenesis related 1)
- NTRK2 (neurotrophic receptor tyrosine kinase 2)
- SLC7A11 (solute carrier family 7 member 11)
- HSPA1A (heat shock protein family A (Hsp70) member 1A)
- HSPH1 (heat shock protein family H (Hsp110) member 1)
- GCLM (glutamate-cysteine ligase modifier subunit)
- 1060P11.3
- SEL1L3 (SEL1L family member 3)
- UCHL1 (ubiquitin C-terminal hydrolase L1)
- BCL6 (BCL6 transcription repressor)
- SORD (sorbitol dehydrogenase)
- KDM5D (lysine demethylase 5D)
- SAT1 (spermidine/spermine N1-acetyltransferase 1)
- S100P (S100 calcium binding protein P)
- CES1 (carboxylesterase 1)
- ABHD4 (abhydrolase domain containing 4, N-acyl phospholipase B)
- TNFAIP2 (TNF alpha induced protein 2)
- CHI3L1 (chitinase 3 like 1)
- AKR1C2 (aldo-keto reductase family 1 member C2)
- NQO1 (NAD(P)H quinone dehydrogenase 1)
- CXCL8 (C-X-C motif chemokine ligand 8)
- CFB (complement factor B)
- KDM3A (lysine demethylase 3A)
- DDIT3 (DNA damage inducible transcript 3)
- SLC7A8 (solute carrier family 7 member 8)
- DDIT4 (DNA damage inducible transcript 4)
- PCK2 (phosphoenolpyruvate carboxykinase 2, mitochondrial)
- PIP (prolactin induced protein)
- LBH (LBH regulator of Wnt signaling pathway)
- DNAJB2 (DnaJ heat shock protein family (Hsp40) member B2)
- SLC2A1 (solute carrier family 2 member 1)
- KYNU (kynureninase)
- ABCB6 (ATP binding cassette subfamily B member 6 (LAN blood group))
- G6PD (glucose-6-phosphate dehydrogenase)
- TRIM16 (tripartite motif containing 16)
- GPX2 (glutathione peroxidase 2)
- AZGP1 (alpha-2-glycoprotein 1, zinc-binding)
- AKR1C1 (aldo-keto reductase family 1 member C1)
- FN1 (fibronectin 1)
- ALDH3A1 (aldehyde dehydrogenase 3 family member A1)
- FOSL1 (FOS like 1, AP-1 transcription factor subunit)
- DNAJB1 (DnaJ heat shock protein family (Hsp40) member B1)
- AKR1C3 (aldo-keto reductase family 1 member C3)
- RRP8 (ribosomal RNA processing 8)

Decreased expression (27):
- ADAMTS1 (ADAM metallopeptidase with thrombospondin type 1 motif 1)
- AMIGO2 (adhesion molecule with Ig like domain 2)
- ARMCX1 (armadillo repeat containing X-linked 1)
- B3GNT1
- CD200 (CD200 molecule)
- CD47 (CD47 molecule)
- CLDN3 (claudin 3)
- CRABP2 (cellular retinoic acid binding protein 2)
- DEPTOR (DEP domain containing MTOR interacting protein)
- DPYD (dihydropyrimidine dehydrogenase)
- EFNA1 (ephrin A1)
- GNAQ (G protein subunit alpha q)
- GUCY1A1 (guanylate cyclase 1 soluble subunit alpha 1)
- IFITM2 (interferon induced transmembrane protein 2)
- IFITM3 (interferon induced transmembrane protein 3)
- KCTD12 (potassium channel tetramerization domain containing 12)
- LGALS1 (galectin 1)
- LPAR6 (lysophosphatidic acid receptor 6)
- NFKBIA (NFKB inhibitor alpha)
- PEG10 (paternally expressed 10)
- PLAGL1 (PLAG1 like zinc finger 1)
- PON2 (paraoxonase 2)
- PPP2R5E (protein phosphatase 2 regulatory subunit B'epsilon)
- RNF130 (ring finger protein 130)
- SDC1 (syndecan 1)
- SST (somatostatin)
- TFPI2 (tissue factor pathway inhibitor 2)

Set: BRD-K52075040_-666_MCF7_6.0_h_44.4_um
